Organism: Mus musculus
Source: Enrichr library HDSigDB Mouse 2021
Set type: gene signatures collected for Huntington's disease research
Resource: https://www.hdinhd.org/

Genes (72):
Amacr, Ampd3, B3glct, Bex6, C1galt1c1, C1qtnf3, Calca, Cat, Ccdc91, Cflar, Chm, Chml, Ctso, Dcakd, Drc4, Ednrb, Enox2, Fkbp1a, Fundc1, Gnai3, Gpm6b, Helq, Iah1, Inpp5f, Itgb1bp1,
Kansl1, Kdm4b, Mcts1, Med30, Mns1, Morf4l2, Mtm1, Mtmr1, Nap1l5, Ndufb11b, Net1, Nkap, Nkrf, Nnat, Pabpc4l, Pdha1, Pdha2, Pir, Psmd10, Pura, Qpct, Ralb, Rap2c, Rbbp4, Rbbp7,
Rbmx2, Rln1, Rnf213, Rtl8a, Rwdd2b, Slc25a14, Stag2, Sumf1, Tceal1, Tmem164, Trappc2b, Tulp3, Tusc1, Uba1, Ube2a, Usp11, Vamp5, Wars2, Wdr44, Wdr90, Xiap, Zdhhc9

Gene list: Genes Down-Regulated In Expression In VUB01 Vs VUB03 NPCs GSE7178
Study: GSE7178
